Perturbed factor: POSTN (DataSet_01_293)
Organism: Homo sapiens
Source: KnockTF
Method: differential expression after knockdown or knockout of a transcription factor or cofactor; direction is not given

Most changed genes, in the source's order (500):
LINC03124, SERPINB12, TCF24, POSTN, LOC340017, CCDC83, FSIP2, OR11A1, PPP4R3C, LILRP2, TCF7L1, LHFPL3, IL10, DLX6-AS1, AHR, ANKRD1, KRTAP3-3, RNF186, IFNK, HBBP1, GNGT1, CD1D, ZPBP2, EHHADH, TBX20,
C16orf54, SNHG4, SLC25A10, RPUSD4, NUDT9P1, CCK, ATCAY, TSPYL5, TIE1, CEACAM8, MYO18B, RYR1, MEP1B, ZDBF2, PIP5KL1, ZDHHC11, POU1F1, LOC100505478, PSORS1C3, GABARAPL3, GSTT2, PTK6, PDILT, PLEK2, FAT2,
KCNA4, THEM5, ASB16, TSPAN33, HAO1, ADH1A, KCNA5, TNFRSF12A, LINC01512, TSSK4, MIR17HG, INSL5, CFAP299, H4C7, RS1, C21orf91, ASPN, CCR4, RFPL1S, ZSCAN12P1, CASP12, RGS9BP, LOC400958, DTX1, SIAH3,
LINC02249, FOXF2, SCN5A, AGR3, IL1RAPL2, ITGAD, PROK2, ADGRL4, C3orf62, C1QTNF2, SLC35F4, PRSS53, CFD, FMO1, S100Z, MSH4, OR7A10, ARMH4, LINC01600, VAT1L, RAG2, NKG7, RAB9BP1, PLEKHN1, OR5E1P,
RBM11, TCAM1P, TCN1, PNLIPRP2, SLC37A2, SCGB3A2, LOC441454, ZMYND15, SHISA2, TAS2R41, GALNT9, P2RY14, MSMB, RASGEF1B, COL6A3, EIF4A2, S100A9, MAJIN, H4C1, SP7, IDI2, LIF, XKR4, DNAAF8, GCKR,
KCNC2, STARD3, SPATA20, HS3ST5, HNF4G, PIK3CD-AS1, TRIM71, FBXO39, HSPB3, CDC42EP5, CCNJL, COL23A1, ANKRD45, CMTM1, TAAR9, NSG2, EPCAM, PPM1J, SERPINA4, C10orf55, KIAA0408, ANKRD55, LILRB5, NOS2, TMPRSS11E,
FLT3, NLRP10, CCDC137, CHRNA6, GCG, MEX3B, SEPTIN4, CD300LD-AS1, TMEM114, RNF152, NXPH4, ALOX15, TRIM72, PRSS36, DKK1, USP18, TLCD3A, TLR5, AFAP1L2, SERPINF2, SPNS2, RSPH4A, MUCL3, RDH16, DNASE1L1,
OIT3, NKX2-8, CD300C, HMCN1, CRISP2, LOC100128288, ANGPTL1, METTL2B, TIMD4, TRIM6, ZNF382, PSORS1C1, SERPIND1, CRYBG1, KCNK9, FOXJ1, CA5A, KCNH8, KRT85, LOC100294145, CCDC60, TNIP3, FSIP1, ZNF792, TRPM2,
COL16A1, ACR, EGOT, CBY3, LRRC3, LIMS1, GABRP, DIRAS3, NOPCHAP1, KRTAP17-1, GRP, CNN1, HCP5, CLTRN, RLN1, CDC14C, CCDC154, HDC, ID2B, MNX1, SRGAP2, CCL2, CDK18, SH2D2A, KRT71,
KL, GABRR3, IFI27, PKHD1L1, FOS, USP43, MDFI, FGF16, MSLN, SNORA37, CCDC68, CLEC5A, NPFFR1, CFAP161, FGFBP2, CA4, CRYBA1, CLSTN2, LVRN, SPMIP3, USH2A, OPRD1, DMRT3, QPCT, CPNE7,
SMC1B, MAS1L, KCNJ10, PHOSPHO1, CFAP47, CNGB3, LYPD4, CFAP53, LINC01816, TLR7, DRD1, CCL7, JSRP1, GIMAP8, NCF2, MYBPC1, AOPEP, KIF2B, DAZL, KRT27, DMBX1, PDCL2, CNGA1, LAIR2, SLC2A2,
TIMM23, TENT5C, BICDL2, PNMT, LHX6, LIPH, GADL1, CHRNA4, BDKRB1, ROPN1L, PVRIG, PTPRU, CAPZA3, LOC100128554, CCDC54, PKD1L1-AS1, TXK, PDZD9, KCNA3, CRISP3, SLC17A8, OLFML3, MRPL45P2, MTNR1A, SLC16A5,
WNT9B, LOC440704, TKTL2, H2BC3, CNGA3, PDCD4, CYP4B1, LPIN3, LUZP2, TPSG1, TTLL6, LGALS4, MAP3K14, VEGFC, MMP1, DCDC2B, SYCP2, AURKC, OTOR, STAC2, TTC41P, IGLL5, KCNJ11, WNT5B, PCDHGC5,
GPR37, DEFB129, ZNF467, NPPA, SYNPO2L, FLJ30679, RBM46, PTGS2, TAMALIN, DLEU2L, OVGP1, MYL11, KLB, NCEH1, TNFSF11, EXOC3-AS1, CELA1, ADAMTS16, ITIH1, DUOXA1, LRG1, HAUS8, MYOT, SORCS2, CLDN5,
FOXD2, IDO1, CCKAR, H3-4, FGF22, CKMT2, LINC02901, LAMB1, CEACAM4, EXD3, TMEM71, VPS37B, LINC01553, ACTR3C, NRG4, IL12RB2, LILRB4, CRACR2B, JUP, CYP4F3, ZNF837, CD5L, TMPRSS12, PGLYRP3, AGBL1,
ZNF674, NLRP7, NPM3, FAM24B, MGC27382, VWCE, GNMT, CDC45, DDX4, CDH1, LPAR3, FOLR3, SLC38A3, FAM24A, FGF17, PALM3, OCA2, GSC2, CLNK, LGALS2, MAGEA1, S100B, IL1R2, OR2A4, AMDHD1,
C7orf33, RSPH6A, DGCR6L, INHBB, TMED6, PCDHA10, COX7A1, FFAR2, CIMIP2C, FLJ21408, SERPINA6, CD70, LIX1, EYA2, DUSP15, DENND10, GIMAP7, OR7A17, P2RY6, TPSD1, LEP, C11orf86, DEFA4, MGC12916, FZD10,
ARMC2, LINC01558, ARC, HCG26, MAF1, ZACN, CCDC110, PTTG2, LOC100128239, HOXD4, AQP9, POMT1, GJA10, EDARADD, LHFPL5, CD244, DNASE1L2, TUBA8, PRR3, B3GAT1, WT1-AS, ADAMTS14, ACE2, HAVCR1, ZNF70,
CCL17, FAM3B, IFITM3, IL18, LTA, ZNF23, IQCF2, HMX2, MMRN1, NXNL2, ATP8B5P, ZDHHC8BP, CIMIP6, FBXL15, GGTLC2, TAS2R38, MMP8, DPP10, TP53I11, SUSD5, ANKRD18A, GPX5, MOSPD3, WFDC12, SIGLEC15,
RETN, WHAMM, CHRNB4, DSCR10, ADORA3, TRIM58, LRFN2, MEPE, SIX4, NLGN3, FCAMR, AFM, IGSF8, HDHD3, TTC29, TNNC2, BAIAP3, SLC26A6, ABCB11, SLC22A15, SCN3B, CDKN2B-AS1, GIPC2, TMEM232, PLN
